LILRA1
Homo sapiens, Harmonizome dataset LINCS L1000 CMAP CRISPR Knockout Consensus Signatures

leukocyte immunoglobulin like receptor A1 (NCBI Entrez Gene Database, 11024)

Link: https://ncbi.nlm.nih.gov/gene/11024
Set type: gene perturbation
Association: gene-gene associations by differential expression of gene A following perturbation of gene B
Measurement: gene expression by L1000 assay

Increased expression (248):
MAP7, NEAT1, DNAJA3, GNA11, PMP22, PHACTR2, MAGEA3, SLC26A2, CXCL13, TPSAB1, CLU, STK26, SLC38A1, HMOX1, NBPF10, AKAP8, CTSA, SIK1, HIRA, CHI3L1, ADARB1, BASP1, NOTCH2, DYNLL1, SH3BGRL,
NOTCH2NLA, NAA15, RNF6, PRKCZ, NNMT, GOLIM4, TENT5A, MICAL2, AGAP1, KRAS, IRS2, PDGFC, DOCK9, TMEM158, NPC1, SMAD7, NUPR1, AGR2, GARS1, SKIC2, BRD4, KCTD5, PDPK1, REXO2, TNS3,
KLF5, RHOBTB3, CXCL10, AMIGO2, CUX1, COMP, USP7, ODC1, EML3, KRT7, AKAP8L, CREB1, PRSS21, EFNB2, ARL4A, ESF1, BTBD3, KMT5B, MYC, GOLGA8A, LYST, PLXND1, TPD52L1, SOCS1, TOX3,
AGO3, PPFIA1, SERPINI1, PEG10, TBL1X, EXT1, ENTPD4, RETREG2, SLC16A6, CHST2, MAEA, TCF4, HAUS3, RELB, MIR22HG, RIN2, SGK1, DNMT1, KLF9, HSPA1A, MTCL1, AKAP9, SRRM2, CD9, RASA1,
CROCCP2, LUC7L3, GNAS, WASL, CXCL9, SOD2, SENP6, FNDC3B, CD163, H2BC5, IGHMBP2, KCNN4, PILRB, KIF5B, SETD5, ANKRD17, STK25, MYB, LSS, SPOCK1, ADAMDEC1, MYH9, RRS1, LRBA, SERTAD2,
SPINK2, LMNA, TYMS, BRD1, TCTA, VPS13B, ANKRD10, SOX9, SLC20A1, CCNG2, NCOA1, SIDT2, LRP5, ZZEF1, ABCG1, PPP1R14B, SCARB2, TSC22D1, EXPH5, UGT2B17, ANKRD28, CCND1, MID1, NUMA1, TULP4,
FN1, BBS1, NPTN, CCNL2, NFAT5, PERP, GPR88, JUNB, PNISR, SNAI2, DLG1, INPP5A, MED13L, CEP350, MED13, SIKE1, CADM1, SLC2A6, ERG, DDX3X, CSRP3, DHX15, MAGED1, ABCB6, COMT,
FTH1, TRIO, NXN, ARHGEF12, ZNF12, CCL18, TGM2, ATP1B1, DGKD, DMXL2, RALGDS, GADD45A, EIF3B, TNC, FAM13B, REV3L, SOX4, ENC1, CDK13, RC3H2, TIMP1, DNAJB2, ACSL3, PLCB3, ID1,
MYLIP, INTS3, MAPKBP1, INPP4B, LTBP2, MICALL1, SPAG9, MIOS, LAMA5, TLK2, PLPP3, SPATA20, LRFN4, GUSBP3, PXDC1, OSBPL10, HERC2, USP48, LRPAP1, GTPBP1, ATF7IP, FUCA1, UXT, ABCC1, ARID4B,
CHD4, AP3D1, SYNE1, FIP1L1, CCL19, INPPL1, SFI1, DGS2, TSPAN4, KANK1, HDHD5, TSPAN5, LEF1, TXLNA, TASOR2, UBE3C, RGS13, CDK19, CDR2L, NAV2, TOB2, ZNF512B, GOLGA2

Decreased expression (250):
MAL, CFI, CXCL12, CDH1, LGALS13, LPAR6, ARID4A, AK4, OPHN1, LCN2, CASP10, C7, DEFB1, MUC5AC, OLFML3, DHRS9, PDZK1IP1, RNASET2, LYZ, NELL2, CX3CR1, CASP1, FCGBP, GYPC, CSTA,
TCN1, SRPX2, GPR65, TFPI, ITM2C, DHRS3, PEG3, FABP7, CD74, STK10, PLP1, HBB, PTPRN2, TFF1, ADD3, JPT1, CEP15, RGS10, SORD, CYBA, RLN1, A2M, PCSK1N, MDFIC, STEAP1,
CD48, PADI2, KLK10, SELL, KLK8, KCNJ16, SMAGP, EVI2A, SRPX, CAMK2N1, CCNG1, CXCL14, PAK1, S100A7, NQO2, F2RL1, LST1, BBOX1, TUBB2A, IFIT1, ATP1A2, RNASE6, GCA, IFI27, ANXA1,
ITGA4, FABP5, S100B, SPARC, GPR183, PLGRKT, DOK5, PI3, NIBAN1, GIMAP4, MYBL2, WFDC2, SERPINB9, RNF128, NSG1, KRT13, MATN2, PLLP, SCNN1A, CLEC2B, CDH3, LAMP5, TSPAN8, SERPINA5, CYRIA,
RCBTB2, DAXX, ASRGL1, CLTB, DIRAS3, SELENOW, TACSTD2, PECR, KCNJ15, NQO1, FAR2, CD93, SAMHD1, UCHL1, MX1, C3, RLN2, NPTX2, NEBL, TMT1A, RUVBL1, CHRDL1, PRKCQ, AKR1B10, ABCA8,
SPRR3, HS3ST1, GALNT6, BAMBI, AOC1, CD300A, GREB1, LY86, PHLDA1, TFDP1, BHLHE41, TNFSF10, CARHSP1, PLIN2, LGALS4, NUDT21, CYTIP, DNAJB4, ARHGAP15, RGS5, EEF1A2, C1orf54, IFI16, LY6D, IGF1,
TCF21, PYCARD, TCEAL2, HSPA12A, RARRES2, SLC4A4, ANK2, CCR2, EDNRB, LCP2, OLFM1, IDH2, DUOX2, ASCL1, THBS2, UMOD, MYO1C, GUCY2C, GLDC, LDB2, CETN2, FCN1, SNCA, FMO1, EIF4EBP1,
DDX11, PITPNC1, SORBS1, ADRA2A, CD86, THBD, CADPS2, PTEN, ARHGDIB, S1PR1, GNAQ, HSBP1, AQP3, PPBP, SLC35A5, FHOD3, BPHL, ACP3, EGR2, SLAMF7, YWHAE, THYN1, GRAMD1C, AGTPBP1, LAPTM5,
TXNDC9, KLK6, IFI44, PRKAR2B, ELOVL2, CFDP1, PEBP1, SIRT5, HSPD1, ABCG2, EIF5A, TYROBP, PDZK1, IFITM1, SLC2A4RG, ALOX5, TMEM38B, PLN, CCK, PTGER3, CDH6, ME2, SERPINB3, TADA2A, PTK2,
OAS2, SELPLG, LTB, GPX2, TM6SF1, HOMER2, CLEC4A, THBS4, CHEK1, TMEM176A, PSAT1, GNG7, TGFA, CDH2, CSPG5, ST3GAL6, IL1R2, SERPINB4, ARG2, CD53, ASH2L, NOLC1, DNTT, OGFOD1, PLK1
